Gene list: CPC007 PC3 24H-ncgc00185684-02-10.0
Species: Homo sapiens
Database: Enrichr library LINCS L1000 Chem Pert
Set type: genes differentially expressed after treatment with a drug or compound
Resource: https://clue.io/

Up-regulated or higher (59):
ASCL3 KIF15 RRP8 ULK2 IQCC FBLN1 APOE ADH5 PRDM5 MARS1 NR4A1 KDELR2 FERMT2 ASAP2 KCNK5 ENTREP3 NPAT DPT CMAS ASAP3 ACSF2 EI24 C5 L1CAM GRIK1
NPY4R ARHGAP28 TAOK2 CCND1 GRID2 ADD3 APAF1 MVB12B CCL25 EMX1 ATXN2L KIAA0509 FAM149B1 CPD BIRC3 APEH SMC1A DCAF10 CBLL1 AKIRIN2-AS1 ZRSR2 CYP2W1 DEFB1 TCF12 HSD17B11
ALG12 DNMT3L CA14 NOX4 SNCA RSU1 SLC27A3 JUN AAGAB

Down-regulated or lower (93):
TPD52L2 RECK CCT8 ACTR5 GPX7 ADCY1 ATP6V1D RAI14 FGFR2 ADRB2 UBE3B TRAM2 GUCY1A2 STAT5B KIFBP EED RASGRF1 ANKRD36BP2 BZW1 APC2 NOC2L CRYBB1 ZMYM2 LAGE3 CRK
CASKIN2 EIF2B2 CCPG1 PHGDH ATG4B FNBP1 HCG4 OXCT1 GRN COBLL1 AURKA GFI1B ATRN LHCGR ELK4 GDF2 DYNC1LI1 HMGCS1 P4HA2 DDOST ANXA3 NCK2 MAPKAPK2 BSPRY DCAKD
DSP INPP1 AMH DLGAP1 ANKRA2 ATP2B2 ALDOB DYNLL1 ARRB2 TMEM258 RPL39L TIMM17B SLC35F6 CAPRIN2 CENPC EML3 HLTF CRISP3 EIF4EBP1 ZC2HC1C PAFAH1B3 FIRRM CR2 RXYLT1 ARL1
HADHA STK25 COPZ2 ZNF586 ARHGEF40 CYP1A1 C14orf93 FOLH1 ADAM5 DEGS1 ADAM3A CFLAR GAPDH ALAD SINHCAF AMZ2 PIN1 GABRG2
